Modules of co-essential genes from genome-wide CRISPR screens of cancer cell lines (Wainberg and others, 2021)
Organism: Homo sapiens
Each line gives the genes, then the name.

ACTB, ARHGAP35, CAP1, CAPZB, CFL1, CORO1C, IQGAP1, WDR1 -> Module 120 (enriched for regulation of cell morphogenesis)
ACTC1, CHST4, CLDN15, LST1, SLC12A9, TRIM31, UGT1A10 -> Module 121
AANAT, AATK, ACTG1, AFMID, ARHGDIA, ARL16, ASPSCR1, B3GNTL1, BAIAP2, BTBD17, C17orf62, C17orf70, C17orf77, C17orf99, CACNG4, CARD14, CASKIN2, CBX2, CCDC137, CD300LF, CD7, CDK3, CPSF4L, CSNK1D, CYB561, CYTH1, DCXR, DNAI2, DUS1L, ENDOV, ENGASE, ENTHD2, EVPL, FADS6, FAM195B, FBF1, FN3KRP, FOXJ1, FOXK2, FSCN2, GAA, GALK1, GCGR, GPR142, GPRC5C, HEXDC, ITGB4, KCTD2, KIF19, LGALS3BP, LRRC45, MAFG, MARCH10, MFSD11, MIF4GD, MRC2, MYADML2, NARF, NOTUM, NPB, NPTX1, NT5C, OGFOD3, OTOP2, OXLD1, P4HB, PDE6G, PITPNC1, PPP1R27, PRKCA, PYCR1, RAB37, RAB40B, RAC3, RBFOX3, RFNG, RHBDF2, RNF213, SDK2, SECTM1, SGSH, SLC16A3, SLC25A10, SLC38A10, SMIM5, SPHK1, SSTR2, ST6GALNAC1, ST6GALNAC2, STRA13, SYNGR2, TBC1D16, TEX19, TIMP2, TMEM104, TMEM105, TMEM235, TNRC6C, TRIM65, UBE2O, UNK, UTS2R, WBP2, WDR45B, ZACN, ZNF750 -> Module 122
ACTL6A, AP2M1, ECT2, EIF2B5, EIF4G1, LSG1, NCBP2, NMD3, PDCD6, POLR2H, PSMD2, RFC4, RPL35A, SMC4, YEATS2 -> Module 123 (enriched for regulation of translational initiation)
ACTL7A, AK1, AK8, ALDH1A1, ASTN2, C9orf16, C9orf43, CERCAM, CIZ1, DFNB31, HSDL2, KIAA0368, KIF12, KIF27, KLF4, LRSAM1, MAMDC2, NTMT1, OBP2A, OR1J4, OR1N2, OSTF1, PALM2, PAPPA, PBX3, PHF19, PIP5KL1, PTBP3, PTGES2, RABEPK, SARDH, SH2D3C, SNX30, SPTAN1, TNFSF8, USP20, WDR38, ZBTB6, ZNF782, ZNF79 -> Module 124 (enriched for nucleobase-containing small molecule interconversion)
ACTL7B, AK8, BSPRY, C9orf43, CERCAM, DFNB31, GSN, HSDL2, KIAA0368, KIF12, KIF27, LHX6, MAMDC2, MUSK, OR1J4, OR1N2, OSTF1, PAPPA, PIP5KL1, PTBP3, PTGR1, SLC28A3, SNX30, TXNDC8, WDR38, ZBTB6, ZNF782, ZNF79 -> Module 125 (enriched for sperm flagellum)
ACTL8, APOA2, CPE, HFM1, MRPL38, TKTL2 -> Module 126 (enriched for cholesterol efflux)
ACTN2, C10orf62, NTS, PRSS38, SCCPDH, SLC35F3 -> Module 127 (enriched for focal adhesion assembly)
ACTR10, ATP6V1D, C14orf166, DDX24, EIF2S1, EIF5, EXOC5, GTF2A1, LIN52, LRR1, MED6, MIS18BP1, MNAT1, NRDE2, POLE2, PSMA3, PSMC6, RBM25, SCFD1, SNAPC1, SNW1, TIMM9, TRMT5, WDHD1 -> Module 128 (enriched for DNA-dependent DNA replication)
ACTR1A, DYNC1LI1, DYNC1LI2, DYNLRB1, GSG2, MAD2L1BP, NDE1, PAFAH1B1, SGOL1, SPAG5, UBE2C, UBE2S, ZWINT -> Module 129 (enriched for establishment of mitotic spindle orientation)
ACTR3B, CAGE1, CEP170, COL21A1, DNAH11, FAM231A, GATS, HP, HPR, HSD17B7, MEIS1, MROH2B, MRPS27, MXD1, NEB, PARP14, PCNXL2, RBM33, SEC16B, ZNF483, ZNF705A -> Module 130 (enriched for response to organic substance)
ACTR3C, PRDM4, RFX4, SSH1, WARS, YIPF7 -> Module 131 (enriched for positive regulation of excitatory postsynaptic potential)
ACTL6A, ACTR5, ACTR8, BRD1, EP300, INO80, INO80B, INO80C, INO80D, INO80E, KAT7, NFRKB, PAGR1, PIH1D1, TAF13, TBRG1, TFPT, UCHL5 -> Module 132 (enriched for DNA recombination)
ACTL6A, ACTR6, BAP1, BRD2, CFAP20, CFDP1, DMAP1, H2AFZ, KANSL1, KANSL2, KANSL3, KAT8, KDM2A, MCRS1, PHF23, SRCAP, VPS72, YEATS4, ZNHIT1 -> Module 133 (enriched for histone acetyltransferase complex)
ACVR1, ACVR2A, BAMBI, BMPR1A, FKBP1A, IPO8, LEMD3, LRIG1, LRIG3, MIB1, NEO1, RGMB, SMAD1, SMAD4, SMAD6, SMAD7, SMURF1, TGFBR1, TGFBR2, UBAC1 -> Module 134 (enriched for outflow tract septum morphogenesis)
ACVR1B, ACVR2A, APH1A, BAMBI, CNEP1R1, CTDNEP1, FKBP1A, HECTD1, IPO8, LEMD3, MIB1, NCSTN, PSEN1, PSENEN, RGMB, SMAD3, SMAD4, SMAD6, SMAD7, SMURF1, SMURF2, TGFBR1, TGFBR2, TGFBR3 -> Module 135 (enriched for R-SMAD binding)
ACVR1C, FBP2, HSDL2, IL27RA, MVB12B, NXNL2, SVEP1, TOX4 -> Module 136
ACVR2A, APH1A, CD109, CNEP1R1, CTDNEP1, FKBP1A, IPO8, LEMD3, MIB1, NCSTN, PSEN1, PSENEN, RNF111, SKI, SKIL, SMAD3, SMAD4, SMURF1, TGFBR1, TGFBR2, TGFBR3 -> Module 137 (enriched for SMAD binding)
ACY3, ADRBK1, ALDH3B2, ANO1, AP5B1, B3GNT1, BBS1, BRMS1, C11orf24, C11orf80, C11orf86, CABP2, CABP4, CARNS1, CCDC36, CCDC85B, CCDC87, CD248, CDK2AP2, CHKA, CLCF1, CNIH2, CORO1B, CPT1A, CST6, CTSF, CTSW, DHCR7, DPP3, EFEMP2, FGF19, FGF4, FOLR1, FOLR2, GAL, GAL3ST3, GPHA2, GPR152, GSTP1, IGHMBP2, IL18BP, INPPL1, KCNK7, KLC2, KRTAP5-9, LRFN4, LRP5, MAP3K11, MAP4K2, MRGPRD, MRGPRF, MTL5, MYEOV, NADSYN1, NPAS4, NUDT8, P2RY6, PACS1, PC, PCNXL3, PDE2A, PELI3, PHOX2A, PITPNM1, POLD4, PPP1CA, PYGM, RAB1B, RCE1, RELA, RHOD, RIN1, RPS6KB2, SIPA1, SLC29A2, SNX32, SPTBN2, SSH3, STARD10, SYT12, TBC1D10C, TBX10, TCIRG1, TMEM134, TMEM151A, TPCN2, YIF1A, ZDHHC24 -> Module 138 (enriched for regulation of canonical Wnt signaling pathway)
ADAM10, APH1A, JAG1, LEMD3, MAML1, METRNL, NCSTN, NOTCH1, NOTCH2, POFUT1, POGLUT1, PSEN1, PSENEN, RBPJ, SMAD3, SMAD4, TGFBR1, TGFBR2 -> Module 139 (enriched for ventricular septum morphogenesis)
ABLIM3, ADRA1B, C1QTNF2, CAMK2A, FABP6, GALNT10, HBEGF, HMP19, PCDHA13, PCDHA4, PCDHA5, PCDHA6, PCDHA7, PCDHB11, PCDHGA10, PCDHGA4, PCDHGA5, PCDHGA6, PCDHGB1, PCDHGB2, PCDHGB3, PCDHGB4, RELL2, SLC6A7, SLIT3, TIGD6, ZBED8 -> Module 140 (enriched for homophilic cell adhesion via plasma membrane adhesion molecules)
AGK, C19orf52, CIAO1, FAM96B, FDX1L, FXN, GLRX3, HSCB, IREB2, LYRM4, MMS19, NCOA4, SLC25A28, SLC25A37, SOD2, STOML2, TIMM10, TIMM22, TIMM9 -> Module 141 (enriched for protein targeting to mitochondrion)
ADAM18, ADAM2, ADAM28, ADAM32, ADAM7, ADAM9, ADAMDEC1, ADRA1A, ADRB3, ANGPT2, ANK1, AP3M2, ASAH1, BIN3, BLK, BMP1, BNIP3L, C8orf4, C8orf48, C8orf58, C8orf74, CCAR2, CCDC25, CDCA2, CHRNA2, CHRNA6, CHRNB3, CLDN23, CLU, CSGALNACT1, CTSB, DDHD2, DEFA1, DEFA5, DEFB1, DEFB103B, DEFB104A, DEFB105A, DEFB106A, DEFB107B, DEFB134, DEFB135, DEFB136, DEFB4A, DEFB4B, DKK4, DMTN, DOK2, DPYSL2, DUSP26, EBF2, EGR3, EIF4EBP1, ENTPD4, EPHX2, ERI1, ERLIN2, EXTL3, FAM160B2, FAM167A, FAM90A1, FBXO16, FGF17, FGF20, FGFR1, FGL1, FUT10, FZD3, GATA4, GFRA2, GOT1L1, GPR124, HGSNAT, HMBOX1, HOOK3, HR, HTRA4, IDO1, IKBKB, KAT6A, KBTBD11, KCNU1, KIAA1456, KIF13B, LEPROTL1, LETM2, LGI3, LONRF1, LOXL2, LSM1, LZTS1, MFHAS1, MSR1, MSRA, MTUS1, MYOM2, NAT1, NAT2, NEIL2, NKX3-1, NKX6-3, NPM2, NRG1, PBK, PDGFRL, PDLIM2, PEBP4, PHYHIP, PIWIL2, PLAT, PNMA2, PNOC, POLB, POMK, PPAPDC1B, PPP1R3B, PPP2CB, PPP3CC, PROSC, PRR23D2, PRSS55, PSD3, PTK2B, PURG, RBPMS, RHOBTB2, RNF122, RNF170, RNF5, SARAF, SCARA3, SCARA5, SFRP1, SFTPC, SGCZ, SGK223, SGPL1, SH2D4A, SLC20A2, SLC35G5, SLC39A14, SLC7A2, SMIM18, SMIM19, SORBS3, SOX7, SPAG11B, STAR, STC1, STMN4, TACC1, TEX15, TNFRSF10A, TNFRSF10B, TNFRSF10C, TNFRSF10D, UNC5D, USP17L2, VDAC3, XKR6, XPO7, ZDHHC2, ZMAT4, ZNF395, ZNF596, ZNF705B -> Module 142 (enriched for antimicrobial humoral response)
ALKBH6, ANKRD27, APLP1, APOC2, APOE, ARHGAP33, ATP1A3, ATP4A, B3GNT8, BLVRB, C19orf12, C19orf40, C19orf47, CAPN12, CAPNS1, CATSPERG, CBLC, CCER2, CD22, CEACAM16, CEACAM4, CEACAM5, CEACAM7, CEP89, CGB2, CHST8, CLC, CLIP3, CNFN, CNTD2, COX6B1, CYP2A13, CYP2A6, CYP2B6, DLL3, DMKN, DPF1, DPY19L3, DYRK1B, EID2, EID2B, ETV2, FAM187B, FAM98C, FBXO27, FCGBP, FFAR1, FFAR2, FFAR3, FXYD1, FXYD3, FXYD5, FXYD7, GAPDHS, GGN, GMFG, GRAMD1A, GRIK5, HCST, HIPK4, HKR1, HPN, IFNL1, IFNL2, IFNL3, IGFLR1, IGSF23, KCNK6, KCNN4, KCTD15, KIAA0355, KIRREL2, KLC3, KMT2B, KRTDAP, LGALS13, LGALS14, LGALS4, LGALS7B, LGI4, LIN37, LIPE, LRFN1, LRFN3, LRP3, LSM14A, LSR, MAG, MAP3K10, MAP4K1, NCCRP1, NFKBID, NPHS1, NUDT19, PAPL, PEPD, PGLYRP1, PLD3, PLEKHF1, PLEKHG2, PPP1R14A, PRODH2, PRX, PVR, RASGRP4, RGS9BP, RINL, RYR1, SBSN, SCGB2B2, SCN1B, SDHAF1, SELV, SERTAD1, SHKBP1, SIPA1L3, SIRT2, SLC7A10, SLC7A9, SPINT2, SPRED3, SPTBN4, SYCN, SYNE4, TDRD12, THAP8, TIMM50, TMEM147, TSHZ3, TTC9B, TYROBP, U2AF1L4, UPK1A, USF2, VASP, VSTM2B, WDR62, WDR87, WDR88, YIF1B, ZBTB32, ZFP14, ZFP30, ZFP36, ZFP82, ZNF155, ZNF181, ZNF222, ZNF225, ZNF285, ZNF296, ZNF30, ZNF302, ZNF345, ZNF382, ZNF383, ZNF420, ZNF45, ZNF461, ZNF507, ZNF527, ZNF536, ZNF540, ZNF546, ZNF566, ZNF568, ZNF569, ZNF570, ZNF571, ZNF573, ZNF576, ZNF585B, ZNF599, ZNF607, ZNF780B, ZNF790, ZNF792, ZNF793, ZNF829 -> Module 143 (enriched for sodium channel regulator activity)
AADAT, ADAM29, ALB, CBR4, ETFDH, GALNTL6, GLRA3, HAND2, KLHL2, MAP9, MFAP3L, MTNR1A, NPY1R, SPATA4, TKTL2, TLR2, TMEM192, VEGFC -> Module 144 (enriched for pyridoxal phosphate binding)
ADAM8, ARHGEF10L, COL10A1, GIP, HARS, MFSD5, PENK, SERINC5 -> Module 145 (enriched for sensory perception of pain)
ADAMTS17, CAPN11, DPP7, FCN2, MATN3, OR6C1, UAP1L1 -> Module 146 (enriched for proteolysis)
ADAMTS3, ADH1A, ADH1B, AFF1, AFM, AFP, AGPAT9, ALB, ALPK1, AMBN, AMTN, ANTXR2, ANXA3, ARHGAP24, ARL9, ART3, BMP3, BTC, C4orf17, C4orf22, C4orf26, C4orf36, CCDC158, CCNG2, CCNI, CDKL2, CDS1, CFI, CSN2, CSN3, CXCL1, CXCL10, CXCL11, CXCL13, CXCL2, CXCL3, CXCL6, CXCL8, CXCL9, CYP2U1, DAPP1, DCUN1D4, DMP1, EGF, ENAM, ENOPH1, ENPEP, EPGN, EREG, ETNPPL, FAM13A, FAM47E, FAT4, FDCSP, FGF5, G3BP2, GC, GK2, GNRHR, HERC3, HERC6, HNRNPDL, HOPX, HPSE, HTN3, KDR, KLHL8, LPHN3, LRIT3, LRRC66, MEPE, MFSD8, MGAT4D, MMRN1, MTHFD2L, MTTP, NAA11, NAAA, NAP1L5, NKX6-1, NMU, NPFFR2, NPNT, NUDT9, PAQR3, PARM1, PCDH10, PDCL2, PDGFRA, PF4, PKD2, PPBP, PPEF2, PPM1K, PRDM8, PRKG2, PROL1, PRR27, RASGEF1B, RASSF6, REST, RUFY3, SCARB2, SCD5, SEPT11, SGCB, SHROOM3, SLC10A6, SLC9B2, SMR3B, SPARCL1, SPATA18, SPP1, STAP1, STATH, STBD1, SULT1B1, TACR3, TECRL, THAP6, THAP9, THEGL, TIGD2, TMEM150C, TMPRSS11B, TMPRSS11D, TMPRSS11E, TRAM1L1, UGT2A1, UGT2A2, UGT2B11, UGT2B15, UGT2B4, UGT2B7, UGT8, USP46 -> Module 147 (enriched for leukocyte chemotaxis)
ADAMTS7, APBA2, ARHGAP11B, CHRFAM7A, CHRNA7, CKMT1B, CSPG4, DEXI, GOLGA6B, GOLGA6L1, GOLGA6L10, GOLGA6L6, GOLGA6L9, GOLGA8B, GOLGA8H, GOLGA8K, GOLGA8M, GREM1, HERC2, PPIP5K1, SORD, STRC, UBE2Q2L -> Module 148 (enriched for spindle assembly)
ABCA13, ABCB5, ADAP1, ADCYAP1R1, AEBP1, AGMO, AGR2, AGR3, AIMP2, AMZ1, ANKRD61, AP5Z1, AVL9, BBS9, BLVRA, BMPER, BZW2, C7orf31, C7orf57, C7orf72, CARD11, CCM2, CDCA7L, CHN2, COA1, CRHR2, CYP2W1, CYTH3, DAGLB, DBNL, DDC, DFNA5, DGKB, DPY19L1, EEPD1, EIF2AK1, ELFN1, ELMO1, ETV1, FAM188B, FAM220A, FAM221A, FERD3L, FKBP14, FKBP9, FSCN1, FTSJ2, GBAS, GCK, GHRHR, GLI3, GNA12, GPER1, GPNMB, GPR146, GRID2IP, HDAC9, HECW1, HERPUD2, HIBADH, HOXA1, HOXA11, HOXA2, HOXA7, HOXA9, ICA1, IGFBP3, INHBA, INMT, IQCE, ITGB8, KBTBD2, KDELR2, KIAA0895, LANCL2, LFNG, LRRC72, MICALL2, MMD2, MPP6, MTURN, MYL7, MYO1G, NME8, NOD1, NPC1L1, NPSR1, NPY, NUPR1L, OCM, PDE1C, PDGFA, PGAM2, PHKG1, PKD1L1, PMS2, POLM, POM121L12, POU6F2, PPP1R17, PRKAR1B, PRR15, PSPH, RADIL, RAMP3, RAPGEF5, RBAK, RNF216, RP9, RSPH10B2, SCIN, SEPT14, SLC29A4, SNX10, SNX8, SOSTDC1, STEAP1B, STK17A, SUGCT, SUMF2, TBRG4, TMED4, TMEM184A, TMEM196, TOMM7, TTYH3, UBE2D4, UPP1, URGCP, USP42, VSTM2A, VWC2, WIPF3, WIPI2, ZDHHC4, ZMIZ2, ZNF12, ZNF713, ZNRF2 -> Module 149 (enriched for peptide hormone binding)
ADAR, BUB1B, DNAJC28, EIF2AK2, IFNAR1, IFNAR2, IL10RB, IRF1, IRF9, ISG15, JAK1, KCNE2, STAT1, STAT2, TYK2, USP18, XRN1 -> Module 150 (enriched for type I interferon signaling pathway)
ADAD1, ADARB2, CCDC148, CCRN4L, FGB, PCDH10, PDPN, UCP1 -> Module 151 (enriched for RNA processing)
ADAT2, C14orf166, DDX1, DNLZ, DOLK, ELP2, FDXR, GNB1L, GTF3C4, GTF3C5, GTF3C6, HSCB, MMS19, MRE11A, RTCB, TIMM10, TIMM9, TPI1, TPRKB, TRMT6, TRMT61A -> Module 152 (enriched for transcription by RNA polymerase III)
ADAT2, ADAT3, C14orf166, C1orf109, CDIPT, DNLZ, DOLK, FDXR, GNB1L, GTF3C4, GTF3C5, GTF3C6, HSCB, MMS19, MRE11A, RTCB, THG1L, TIMM10, TIMM9, TPI1, TRMT6, TRMT61A -> Module 153 (enriched for transcription by RNA polymerase III)
ADCK1, CLOCK, NFATC2, SH2D2A, SLITRK6, VSIG2 -> Module 154 (enriched for cochlea development)
CCDC137, DDX21, DDX31, DNAJC2, DNAJC21, EBNA1BP2, FTSJ3, GNL1, HSPA14, KIAA0020, NCL, NOL12, NOLC1, NSUN5, PAPD5, PINX1, RBM34, RPF1, WDR89, ZCCHC7, ZNF593, ZNF622 -> Module 155 (enriched for telomerase RNA binding)
ADCY10, BLMH, CSNK2B, METTL13, PVRL4, TGM4, TRAF3IP2 -> Module 156
ADCY6, ANKMY2, COL4A4, IDH3B, PTGES3, RIC8B, SLC38A4 -> Module 157
ADCY7, CHST9, HSPA1B, NDEL1, PMS2, WRNIP1 -> Module 158 (enriched for protein refolding)
ADCY9, AMDHD2, ANKS3, BAIAP3, BFAR, BRICD5, C16orf13, C16orf45, C16orf71, C16orf89, C16orf90, C16orf91, C16orf92, C16orf96, CASKIN1, CCDC64B, CDIP1, CEMP1, CLCN7, CLDN6, CLDN9, CLUAP1, CORO7, DNASE1, DNASE1L2, ECI1, EME2, FAM173A, FLYWCH1, FLYWCH2, GLIS2, GRIN2A, HAGH, HCFC1R1, HMOX2, IL32, KREMEN2, LITAF, MAPK8IP3, MEFV, METTL22, MGRN1, MMP25, MSRB1, NAA60, NAGPA, NME3, NMRAL1, NOMO1, NOXO1, NUDT16L1, OR1F1, OR2C1, PAQR4, PPL, PRSS21, PRSS22, PRSS27, PRSS33, PTX4, RAB26, RAB40C, RHBDL1, RNF151, SEC14L5, SEPT12, SMIM22, SNN, SPSB3, SRL, TBC1D24, TIGD7, TMC7, TMEM8A, TNFRSF12A, TRAF7, TRAP1, UBALD1, VASN, ZG16B, ZNF174, ZNF200, ZNF205, ZNF213, ZNF263, ZNF500, ZNF597, ZNF75A, ZSCAN10, ZSCAN32 -> Module 159
